Organism: Homo sapiens
Source: Enrichr library Sciplex Drug Perturbation Signatures 2025
Set type: genes differentially expressed after treatment with a drug or compound
Resource: https://jaspar.elixir.no/

Up-regulated or higher (499):
TSPAN4, ARHGAP17, EIF1AX, GCNT2, TMTC2, DIP2B, CCT2, CDCA2, COX8A, RAB10, RHOBTB3, PARK7, TP63, DDX17, PARD3B, DOCK10, SLC39A11, PPP3CA, RPLP1, TNFRSF21, LRIF1, PA2G4, MAP2K1, CCT5, LDLRAD3,
SLC6A6, USP42, INSL4, WDR62, GPHN, DNM2, HSPD1, DHDDS, DNAJA1, RFX7, FRYL, CASTOR2, TXN2, HIBCH, ACLY, PYGB, PCGF6, SMC4, ARID1B, LIN52, KMT2E, DIAPH2, CEP120, PPP6R3, ROCK1,
SMARCB1, GON4L, PPA1, ITGAV, RNASEH1, DPP8, SH3GLB1, DGKD, PBX3, AUTS2, CLASP2, NRG4, SUGP2, ADCY8, BPTF, ZNF609, TOPBP1, CEP128, CYB5B, IQGAP1, S100A10, FHIP2A, ANXA1, PRKD2, RABEPK,
DAGLB, MORC4, NCAPD2, DOCK5, ZEB1, TRAPPC9, MRTFB, PDIA6, MAP3K2, EMC10, NEBL, NCKAP1, CALU, RANBP2, ACTN4, RACK1, RPS6, MGA, FAM193A, SUPT20H, GRB2, RAB22A, TPI1, HADHB, RPL32,
GLIS3, APRT, UTRN, E2F3, CCDC88A, HECW1, MTHFD2, TPR, SPG11, KMT2A, CALM1, ARID4B, GANAB, CDK17, GTF2IRD1, EPC2, PTPRM, YWHAE, APPBP2, RECQL, TPD52, NSRP1, NFATC2IP, PRPF8, EIF4G2,
ZNF106, RFC3, CDK13, SUMF2, DST, ALDH3A1, CD151, PLCB1, GNA12, EXT1, MACF1, SLC27A4, TMCC1, ATG10, NONO, DENND5B, DCBLD1, PLXNA2, BRI3BP, CNOT10, DIAPH1, DSPP, RPL8, SPATS2L, MYOF,
SOCS5, ANXA2, GCN1, EHBP1, HPRT1, ATAD5, UBXN4, PRKAA1, SLC25A5, CBX5, PDHX, COL5A2, CLPTM1, EGLN1, UXS1, RBM26, FLNA, PIBF1, LMF2, GPBP1, SGK3, RAPGEF1, KTN1, ZNF146, EPB41L2,
CAPNS1, AP2A1, PPP2R5C, KIAA0319L, HSP90B1, USP54, SBF2, CCDC91, DCBLD2, COX6C, SRBD1, ELF3, KIF14, SRGAP2B, UBE2O, AKR1B10, NAA15, MKI67, BRCA1, HNF1A, RNF4, ZNF274, GOSR1, KANSL1, RPLP0,
CDS2, ASAP1, KRCC1, PRMT3, JAZF1, SLC25A43, METTL2A, GPC1, SLC12A2, BMPR1A, RNASE12, MED13L, ABCG2, YLPM1, ABCB8, ARHGAP11B, SMURF1, NBEA, PDE3A, LIMCH1, ELMOD3, TUBA1B, TRIM27, DPEP3, FBXO17,
BICD1, WAC, CARMIL1, PSMC4, KMT2D, ASH2L, ANP32B, USP14, RSF1, SORT1, SENP1, NUP107, PLP2, TRIM28, NEO1, PRDX4, FRK, EIF3E, SMIM44, ATAD1, FANCM, CCAR1, PHF14, TYW1, EIPR1,
SF3B3, DUSP5, SEC61A1, BSG, ANKRD33B, MTBP, LCOR, PLCH1, RFX3, FARSA, GALNT15, SUZ12, UBQLN1, MATN2, CENPE, RPTOR, PPP1R12A, HMMR, KRT8, S100A4, TXNRD1, AKR1C3, EZH2, TK1, PCDH9,
MICU1, ADAM9, ZRANB3, GPRC5A, FTL, METTL16, SLC25A15, VPS72, KIF5B, RPS2, BLTP3B, DNA2, SUPT5H, DHX9, UBR5, BTN3A3, RAB2A, RAD18, CMTM4, B3GAT3, STIL, AOPEP, FZR1, CEP152, SANBR,
ZMYM5, MCM5, HNRNPR, KMT2C, TUBB, COPE, APBA2, ABHD2, CDC5L, NUP155, CTCF, NUMA1, RPAP2, UBR3, AREG, SIPA1L3, MYH9, MPHOSPH9, NR2F2, LEMD2, SIL1, TES, GTF3C2, NQO1, GTF2A1,
ADGRG6, IARS1, EXO1, ABCC5, NFYC, LBR, ISG20L2, ADCY6, NAP1L1, KRT7, PTMA, MBOAT7, ACOT11, CEP250, CENPO, LGR4, RSL1D1, ANKLE2, ROCK2, HDAC1, ACTR2, NLN, ESYT1, MAP3K20, NCOR2,
ILF3, MAP7, POLR2A, FAF2, LARGE1, ARB2A, NR3C1, ZNF500, PDSS2, RRBP1, CEP85, CASK, CENPF, NOTCH3, SLC1A5, ANLN, HSPH1, GNG12, TPM3, TMEM245, CCNB1IP1, NRXN2, CCT3, FOXA2, FKBP5,
NUP153, TGOLN2, UGP2, PFN1, CD63, TM4SF1, CHKA, MGST1, XPO1, UBE2R2, SRRM2, KPNA3, ADD2, ASXL1, NF1, RBBP8, CEP57L1, GPS2, TTC3, SLC30A6, RAD51B, LSM14A, RBL1, ARMC9, KATNBL1,
BCAT2, TCERG1, ORC3, SPTBN1, CLPX, ACACB, ECPAS, DLG1, TAGLN2, PFDN5, WSB1, DYNC2I1, SOCS4, DENND1A, HSP90AA1, TMEM161B, DHRS7B, TMCO1, RAB33B, NOL10, STRBP, MGME1, ENAH, RMND1, KIF2C,
PALS2, PLEC, KIF22, CPLX2, ANKRD50, RPL13A, BAZ1B, APLP2, DNAJC5, TJP1, MICAL3, PTPN14, CLSPN, ZNF43, CEP350, MFSD11, ETNK1, ATP5F1A, NCAPG2, YJU2B, PLCE1, CALM2, KRT18, SOS1, INCENP,
ATM, SMYD3, SLC23A1, HUWE1, MPP3, CMIP, PPRC1, GTF3C4, PSMA7, KIF13B, ST6GAL2, GCLM, GCLC, FNBP1L, OLA1, CUEDC1, IGF2BP1, PANK2, GPHRA, UBB, MAPK8, NRCAM, RPS4X, POLR1A, NUP35,
CEMIP2, NEDD8, ERBIN, TBCB, FTH1, SUMO2, MAP4, ABTB3, GLG1, SLF2, ALDH1A1, MAPK1, AHNAK, KRT81, TMEM168, AP2B1, KIF3B, LMNB2, PIGN, LPP, ATXN7L1, ARID4A, CDC42EP4, SPAST

Down-regulated or lower (498):
SINHCAF MGLL CLMN HKDC1 NOSTRIN TMED3 RREB1 JMJD1C CLYBL NAA38 ZFAND6 TTLL10 LRMDA ABR RNF145 PPP1R9A USP11 LDLRAD4 NAT10 CEP170 RIOK3 SUCLG2 IGFBP4 PSMB6 PRKCI
TSPAN14 CYP2S1 RNF115 PROS1 SLC4A7 SERPINA2 NTN4 LUC7L USO1 SESTD1 SPINT2 DENND4A PPP6R1 RHPN2 PCSK6 RFX2 HIP1 RNF213 KDM3B RBPMS IMMT VMP1 SPIDR TOM1L2 DAPK1
TFPI ELF2 RAB6A HNRNPU UBAP2L EWSR1 CUX1 CPEB4 ITSN2 PTP4A2 FGA NUMB CADM2 RPL29 NFE2L1 ARL15 DYM PTAR1 SH3RF1 ZFYVE16 HELZ LTBP1 NRP1 TTC17 SP3
PICALM PATJ ANO5 NR6A1 TFCP2 STK24 MPG INTS7 DCAF7 PPP6R2 TM4SF20 PTPN12 MKLN1 TPT1 WWOX SCN9A BRWD1 ERGIC1 NEDD9 GBE1 NCOA7 GNB1 KSR1 ARFGEF2 RPL6
SNX14 FGB SCLT1 RPS7 ZBTB20 CLIP4 ANKRD28 TRIM56 TTLL6 AQR LRRFIP2 PCNX4 MSL2 PAPPA ABCC4 EIF3A SREK1 TKT ATRX CHCHD3 TBC1D8 RDX MAP2K4 KCNJ14 HNRNPL
MFF BICDL1 NSMCE2 TRAM1 CDK12 DDI2 ITSN1 CAMK2N1 PLPP1 MON2 PHF21A GPCPD1 SLC25A37 PAPSS2 CLINT1 AGFG1 PABPC4 CRK ITGB4 UBASH3B SRGAP1 CAMK1D PBX1 PLAUR ERCC1
PSPH TM7SF3 PCNX2 FILIP1 ASAP2 SPRED2 FOXP1 ARHGEF3 CNKSR3 COG5 RUFY1 GRIN2D ATP1B3 NINL SETD2 QKI FBL RPS9 CFLAR KANK1 SERPINE1 PRKCSH NRDE2 KAT6A JUP
SERBP1 BMPR1B PGRMC2 SYT1 COL4A4 VDAC1 FOXN2 VDAC2 NUP160 MIER1 MAP4K4 EIF4B MSN SMARCA1 RNASE1 NUFIP2 RUNX1 AKAP8L MSI2 ANK3 ADD3 DCDC2 RDH11 AARS1 ZSWIM6
MYO18A LDLR ANAPC5 UTP6 SAMD8 PTPRF NFE2L2 CARS1 HERC4 EML4 SPAG1 RPS19 LLGL2 FOXJ3 HNRNPC DZIP1 ZMYM4 LONP2 SAE1 RAB7A RNF130 NCEH1 SLC38A2 NRDC ABTB2
LITAF SETD5 FGD6 PTPN3 OPA3 FTO R3HDM2 DERA FLOT1 ARID2 PMM2 RBFOX2 ZNF638 PMEPA1 RAB1A RBM39 XRN2 SPTLC2 ASPH EPHX1 NR2C2 ZC3H3 ARHGAP1 PLA2G4A MASTL
MYO5A XPOT KYNU FGG HIF1A CTBP2 CENPB MYO1E BICC1 MEF2A FSTL4 ACSL4 ITGB5 EGR1 PLS1 ZMYM2 RB1CC1 PRKX ANKFY1 AKAP12 UBE2H AKT3 KLF5 AKR1B1 SYAP1
OSMR PGM2L1 MTUS1 GRAMD1A CDC42BPB CFH PRAG1 SFT2D2 IMMP2L CP TNFRSF10A PON2 PHACTR4 GOLPH3 USP37 ACER3 BABAM2 DNMT3A NUDCD3 STXBP5 CRLF3 NCOA3 CLU CAPRIN1 STXBP4
FAM177A1 DENND4C PTK2 CYSTM1 ERC2 RERE GPATCH8 ERCC6L2 ITGA3 HDAC8 ARFGEF3 MDN1 PUM2 SEC63 EIF2AK2 SPAG9 CACNA1D ZNF562 CPPED1 CSGALNACT1 RGS3 NCOR1 HNRNPF DDX50 PHACTR2
TAB2 KANK2 ARHGAP18 ARIH1 CTSD CAMK2D DHX57 SEMA3C BRD4 ITGB1 RAP1B ABHD3 HCFC1 HSPA9 DOCK4 RNF19A SDCCAG8 APP PDIA4 MED13 LGALS3BP PDXDC1 BZW2 TMSB4X LRP12
BIRC6 RUSC2 RIN2 SMAD2 SEMA3A CATSPERB WWC1 ERRFI1 FGFR1 PDLIM5 PAQR5 PCYOX1 SYNE2 LTBP4 GPRIN3 NFX1 ABCC3 MUC5B UROS GALNS TLN2 GPATCH2L CTTN SMG6 NOVA1
SEC31A PDXK THRB AGAP1 SERPINB1 FHIT RBM6 TEAD1 RPS8 UBN2 CRYBG3 EVA1C SHANK2 TBC1D22A UBE3A SPPL3 MACROD2 ACOX1 ACAP2 FN1 SHTN1 GRAMD1B ITFG1 USP8 RICTOR
SCD PDK4 MYO19 SWAP70 PAXBP1 MAML3 PECR MMS19 DNAAF9 CLIC1 P4HA1 ASXL2 TBL1X UBC CD59 THSD4 STAT3 RAB3B TPCN1 AHNAK2 DNAH14 ALG8 AGR2 ENO1 KHDC4
NCOA1 MDM2 BCL2L1 EIF1 GFPT1 AFF4 MLLT10 GPC6 RPS16 THSD7A CDKAL1 CLIP2 ARHGAP5 SLC35F3 DDB1 CAMSAP2 SLC38A10 CA12 UBTF SRPK1 LGALS12 PRTG FRMD3 DHRS3 CNTN1
AATF LARP4B NBEAL1 PDCD10 IQCJ-SCHIP1 TAOK3 CNTNAP3B CCDC125 PAK4 PHF20 NFAT5 AFF1 ABL1 WNK1 PDE8A GALNT11 NRG1 ALCAM UTY PLD3 FUT8 FBXL20 NFIA SLC38A1 WWTR1
KIFC3 QRICH1 H2AZ2 LPGAT1 ARHGEF28 UBR2 TBCA NUP62 MYL6 HNRNPLL NCOA2 RTN4 NUP88 STRN3 TMTC3 CPLANE1 CNOT4 IPO7 CNNM2 SMC6 STAM2 ANXA4 PIKFYVE

Gene set: A549 RUXOLITINIB 10NM 24H
